LDOC1
Homo sapiens, Harmonizome dataset CM4AI KOLF21J CRISPRi Gene Perturbation Atlas

leucine zipper, down-regulated in cancer 1. The protein encoded by this gene contains a leucine zipper-like motif and a proline-rich region that shares marked similarity with an SH3-binding domain. The protein localizes to the nucleus and is down-regulated in some cancer cell lines. It is thought to regulate the transcriptional response mediated by the nuclear factor kappa B (NF-kappaB). The gene has been proposed as a tumor suppressor gene whose protein product may have an important role in the development and/or progression of some cancers. [provided by RefSeq, Jul 2008] (NCBI Entrez Gene Database, 23641)

Set type: gene perturbation
Association: gene-gene perturbation associations by differential expression of gene A following perturbation of gene B
Measurement: gene expression by RNA-seq

Increased expression (237):
ACTL10, TPPP3, SPRR2F, OPRL1, GJB1, SIAH3, WDR93, LY6K, ICAM4, SPATA45, PRDM7, SAMD15, STKLD1, RUNX3, PIGZ, SP140, SCN10A, C1orf141, C1orf202, CRYGB, H1-8, CASQ1, DNAJB13, TMC2, ABCC9,
HCST, NYAP2, SLC5A7, COL20A1, FAM187B, SIX3, MYL7, RPH3A, P2RY8, OIT3, SYCP2, FAM3D, USP26, IL2RB, FAM180B, ARSF, C19orf67, KCNE2, PCDHB6, OCSTAMP, SULT1A4, F2, LGI1, UPB1, S100A3,
LRRC69, FOXA2, MUC21, AKR1C2, PNMA5, SLC46A2, COL19A1, CIMAP1B, ALDOB, OTOF, YIPF7, MYH7, SPI1, RD3, TRIM31, GC, CCN3, PMIS2, SMIM38, LINC02798, ZNF593OS, GREP1, SMIM31, MINDY4B, MYMK,
JAML, RTL9, DOK2, SPATA22, GPR37L1, GZMM, TFEB, TLR7, TACSTD2, SIM2, C3orf80, IRF8, LTBP2, MYH15, PRRT4, ARMS2, C15orf62, ARL14EPL, ZG16B, IL16, GDF9, C7, TACR2, TMEM179, PTPRC,
CALHM3, STAB1, LRRC32, OR3A1, CHRFAM7A, CIDEA, ZMYND10, TTC16, SLFN12L, CREM, WDFY4, NTF4, LPAR5, SVOP, MAEL, NUTM2A, FITM1, SMIM17, C8orf89, LOC102723971, ISLR, CRYBB3, BTNL3, THTPA, HSD17B13,
HPX, GP5, SLC52A1, CAMK2A, OXGR1, TAF7L, ALDH3B2, MAB21L2, C2CD4D, CNTF, CLIC2, OR2F1, ZSCAN4, SCNN1D, CHRM4, OPTC, EVI2A, CD3G, FGF6, BTBD19, PODN, ANGPTL6, TWIST1, SYT5, ASCL1,
GRM6, PITX3, TXNDC12, ADAM20, TNMD, KIFC2, SLC6A20, TCAP, TGM6, SH2D1A, NYX, SLC34A3, NMBR, PHOX2A, RIN1, SIDT1, NPR3, SQSTM1, GSTK1, SFTPD, FOSL1, TAS2R4, DYDC1, CLCF1, CDC42EP5,
GABRE, HEXD, GPT2, LGALS8, UQCRHL, FOXO1, PGBD5, RNF166, KCNC2, MTHFD1, ZNF804A, CISH, ESRP1, ZNRF2, AMBP, B4GALNT1, SLC45A1, THSD7A, NEK11, LEFTY1, RAB43, RNF222, SLC25A42, SIM1, LAMA4,
COL8A2, IFIT2, TMEM139, CD48, HEBP2, PPP1CC, IER3, VPS13A, LOC728743, RAD51D, ARHGAP12, CBR1, IQSEC1, NPDC1, FAM217B, ZNF799, MDFI, LPAR4, ARLN, SRPX, ACTN3, INTS15, CSMD2, DUSP23, SOCS2,
DGKA, IKBKG, ZNF883, AP1S2, CSMD1, FKBP5, PPAT, ALKBH1, ZMYM1, CDV3, EPC2, ARL10

Decreased expression (118):
RBM34, CDC37L1, ARL17A, APOA1, CA9, BAIAP3, CC2D2B, AKR1B15, ARHGAP20, TAS2R1, ADAMTSL2, GLRA3, MROH6, FAM81B, NR4A3, NWD2, CLCN1, DIO1, MAPK8IP2, TSKS, FGF18, TNC, NME8, EPHA5, PRR4,
ROPN1L, PNMA8B, H4C1, MINAR2, CFAP141, RRH, FGR, ITGA10, PTPRQ, HCRTR1, DPF3, CD53, SCRG1, DRD4, PRDM6, DEFB131B, PCDH12, TEF, FOS, SVEP1, BOLA2B, CLDN15, CCZ1, LCK, SLC9B1,
ZFP69, LIN7B, PPP4R3A, COL11A1, MIS12, CISD2, ZIC1, TMEM190, PPP2R5B, TMEM102, SLC44A4, SPDYE17, MT2A, LAG3, ZNF396, CTSA, CSPP1, POLR2L, KLHL29, MAP10, C16orf95, TMEM154, ZNF302, ZNF786, PHKB,
EHHADH, TSTD2, DKC1, PGAP3, GTPBP1, NR6A1, NEO1, ADGRB2, MRS2, LMBRD2, LRIG3, ELAPOR1, ADAMTS15, RNASE4, CD101, PAM16, PRKAR2A, FPR3, CD7, TMEM192, VPS35, GRIK3, MYCL, ELOVL6, ALDH16A1,
RUMY1, FRMD1, NPY5R, B4GALT5, ZMIZ2, SLC25A36, PYDC1, NABP1, SBSPON, AP1G2, DPY19L1, GALC, BEST4, DPH1, TRPV1, TMEM87A, CKAP5, B3GALT1
